Organism: Homo sapiens
Source: Enrichr library L1000 Kinase and GPCR Perturbations
Set type: genes differentially expressed after knockdown, knockout, mutation or overexpression of the named gene
Resource: https://clue.io/

Up-regulated or higher (300):
ABHD10, ABRAXAS2, ACTL6B, ADAM18, AMPD3, ANGPT4, ANGPTL8, ANK2, ARID3B, ASB1, ATXN7L3B, AVPR1A, BCO1, BEGAIN, BFAR, BLK, BMP3, BRD4, BRMS1, C19orf73, CACNA1B, CACNA1I, CACNA2D1, CALCR, CALY,
CBFA2T2, CCDC177, CCDC85B, CCDC87, CCL27, CCN6, CCNP, CD5L, CD84, CDK5R1, CENPU, CEP72, CHRNA2, CIDEB, CLDN11, CLN8, CLXN, CMAS, CNNM1, CR1, CRACDL, CRMP1, CSPG5, CYP2R1, DAO,
DLGAP1, DLGAP2, DNAI2, DNPH1, DOC2B, DRC3, DTNA, DYRK1A, E2F3, EFHC2, EFNA2, ELL, ENTPD5, EPCIP, EPM2A, EPO, ERG, ERH, EXD3, FAM32A, FAM76A, FARP2, FBXO5, FGF6, FOXD3,
FRMPD1, FSTL4, FZD9, GABRB1, GALNT8, GATAD2A, GBX2, GCG, GHSR, GID8, GIPR, GJB1, GK, GNAS, GNAT1, GNG7, GOLGA5, GOLGA8G, GPR135, GPR143, GREB1L, GRIA1, GRID2, GRIP1, H2AZ2,
HAUS6, HCG9, HMGN5, HMHB1, HOXB3, HOXB6, HOXB8, HS6ST1, HTR3B, HTR7, HTR7P1, ICAM5, IFRD1, IGHG1, IL25, INCENP, INSL5, INSM1, INSRR, JUND, KATNIP, KCNH6, KCNJ3, KCNK1, KDM3A,
KHSRP, KIAA0087, KLF17P1, KLHL11, KNL1, KPLCE, KPNA1, KRT35, LBP, LCN1, LGI1, LILRA1, LOC100130354, LOC100170939, LOC284244, LOC390940, LOC441204, LPAR4, LRRC1, LRRC3, LRTM1, LUZP2, MAGEF1, MAML3, MAP2K7,
MBP, MC2R, MCL1, MCM10, MECR, MED14, MED25, MIR622, MKRN1, MKRN7P, MLLT1, MOGAT2, MORN1, MSI1, MTMR10, MTSS2, MYL6, MYL7, MYO15A, NACA, NCAM1, NCAPH2, NDOR1, NDUFB6, NEUROG2,
NEUROG3, NFATC2IP, NFKB2, NFS1, NGF, NHLH2, NOP14, NPPB, NR4A1, NR5A1, NRIP2, ODAD2, OGFR, OMP, OR7A5, OR7C1, OR7E19P, ORAI2, OTUB1, OTUD7B, OTULINL, P2RX2, PACRG, PCDHA3, PCIF1,
PDCD6, PDE6A, PDZD2, PECR, PGS1, PHKG1, PICALM, PIN1P1, PLEKHH3, PLG, PLP1, PNKP, PPARG, PPCDC, PPIAL4A, PPP2R2D, PPP5C, PRKX, PRO2964, PRPF6, PRR34, PSTPIP1, RAB35, RASL10A, RASL12,
RBM10, RBMXL2, RBMY2FP, RENBP, RNF17, RPIA, RPL18, RPS6KB1, RS1, S100A6, S1PR4, SAP18, SCRT1, SEMA7A, SERPINB3, SERPINB4, SERPINF2, SLC25A42, SLC28A2, SLC2A2, SLC35E1, SLC43A1, SMG7-AS1, SNTG2, SNX15,
SOX2, SPR, SRD5A1, STAU1, STX6, TAB1, TACR1, TAF1, TBC1D10B, TBL3, TBX2, TBX5, TESPA1, TEX13B, THAP3, TLX3, TMEM123, TMEM231, TMSB4Y, TNFRSF10D, TNFSF14, TNIP2, TOPBP1, TOR1B, TRMT2A,
TRPM8, TSKS, TTLL12, TTLL5, TTTY14, TUBAL3, TULP2, UBQLN4, UGT2A3, USP27X, USP7, VPS53, WAC, WDR25, YEATS4, YIPF6, ZBED8, ZMYND10, ZNF280B, ZNF778, ZNF79, ZNF84, ZPBP, ZSCAN9, ZZEF1

Down-regulated or lower (300):
ABCA11P, ACKR2, ACTL7B, ADAMTSL4, ADGRB3, ADRB2, AKIRIN2-AS1, AMT, ANKRD28, ANXA2P3, AOC3, ARHGEF10L, ARMC9, ARMH3, ARSB, ASIC1, ATP6V0D1, B4GALT2, B4GALT6, BARX2, BBS7, BMS1, BTN2A3P, C17orf75, C2orf42,
CABP5, CACNA1F, CASKIN2, CBX5, CCDC92, CCND1, CCNF, CD44, CDC20, CDC23, CDC25B, CDH20, CELF2, CEP63, CHRNB4, CHST3, CLASP1, CNGB3, CNP, COX10, CPM, CRH, CRYGD, CSNK2B, CYP4A22,
DBF4B, DCP1A, DCTN5, DCUN1D1, DDAH1, DDRGK1, DENND4A, DENND5B, DGKE, DHX16, DIAPH3, DISC1, DMD, DNAJB12, DNAJC9, DNM1, DPF3, DRD2, DRICH1, DSTNP2, DTX2, ECT2, EDAR, EDC3, EDEM1,
EEF1AKMT3, EEF1G, EFS, EIF3J, EIF4G3, EIF5, EIF5A2, ELAC2, ELP4, EMC3, EMID1, ENOPH1, ENTREP3, ESD, ESR1, ETV6, EXD2, EXOG, FAM131B, FAN1, FBXO9, FGFR1, FSCN3, FZD2, GCGR,
GCHFR, GCLM, GIGYF2, GJB3, GLB1, GLI1, GMEB1, GNL3LP1, GPATCH3, GRIA4, GSTCD, GTF2B, GYS2, H1-6, HAUS5, HDAC3, HELLS, HEMK2, HGC6.3, HIVEP3, HMGB1, HMGCL, HOXC5, HRH1, HS3ST3B1,
HSD17B3, HTR3A, IFNA6, IKZF3, INTS14, ITPKC, KAT5, KAT6A, KCNG1, KCNJ14, KIAA0485, KIFC3, KRT13, LAG3, LGALS1, LGR5, LMBR1L, LPA, LRFN3, LYN, MAMLD1, MAN2B2, MAP3K12, MAP3K20, MAP4K2,
MED18, MLPH, MRM1, MSN, MTF1, MTHFSD, MYBBP1A, NAA80, NDFIP1, NDUFA1, NDUFAF7, NEK3, NEUROD4, NHLH1, NLGN1, NOL10, NRG1, NSD1, NUP54, OCA2, OLFML3, OPLAH, OS9, OTUD3, OTUD4,
PAAF1, PCDH1, PDPK1, PELP1, PIK3R4, PKNOX1, PLEKHA2, POLR3K, PPP2CA, PPP4R3B, PRKAG2, PRKD1, PSMB6, PSME3IP1, PTPN9, RAC1, RAD51B, RAD54L2, RBMS2, REG1B, RGS6, RNASEH2B, RNF111, RNF14, RNF216,
RPL13A, RPL19, RPL22, RPL23A, RPL29, RPL30, RPL32, RPL41, RPL7, RPL7A, RPL9, RPS13, RPS18, RPS27, RPS4X, RRAGB, RTEL1, SBSPON, SCIN, SCN1B, SCN7A, SCNN1D, SDHB, SEC14L4, SELP,
SHBG, SHROOM2, SIRAL2, SLC17A6, SLC30A4, SLC35C1, SLC5A5, SLFN12, SMO, SNUPN, SNX27, SON, SORCS3, SPC25, SPTBN2, SRRM1, SSR3, SSTR1, STAMBPL1, TADA3, TAFAZZIN, TAGLN, TASOR, TBX4, TCF25,
TCP11L1, TEAD1, TECPR2, THNSL1, THOP1, THRAP3, TIMM17A, TIMP1, TMCO6, TNIP3, TPM1, TRAIP, TRAK2, TRAPPC3, TRIM38, TRIM58, TRIM66, TRMT5, TRPA1, TRPV2, TSPY1, TTPA, TUBGCP2, TUT1, TXNRD2,
TXNRD3, UBE2Z, USH1C, VAPA, VCP, VPS9D1, VSX1, WNT5A, WRAP53, WWC2, WWP2, ZBTB5, ZGPAT, ZNF205, ZNF234, ZNF24, ZNF276, ZNF335, ZNF442, ZNF45, ZNF492, ZNF609, ZNF667, ZNF813, ZXDC

Gene set: ITPR1 knockdown 96h HA1E
